CRCGN012_HEPG2_24H:E17
Homo sapiens, Harmonizome dataset Carcinogenome Chemical Perturbation Carcinogenicity Signatures

cyclohexanone 2.6 um perturbation at 24 h in HEPG2 (Carcinogenome)

Set type: small molecule perturbation
Association: gene-small molecule perturbation associations by differential expression of gene following small molecule perturbation
Measurement: gene expression by L1000 assay

Increased expression (21):
PRR15L, CBR3, CCNA1, DCUN1D4, P4HTM, LCN2, INPP4B, JADE2, DYNLT3, BACE2, STK10, C2CD2, EVL, CDC45, LPAR2, UBQLN2, LYN, RPS6KA1, CREB1, EPCAM, MYBL2

Decreased expression (20):
- IARS2 (isoleucyl-tRNA synthetase 2, mitochondrial)
- SLC7A5 (solute carrier family 7 member 5)
- TRIB3 (tribbles pseudokinase 3)
- NT5DC2 (5'-nucleotidase domain containing 2)
- AKR7A2 (aldo-keto reductase family 7 member A2)
- GTPBP8 (GTP binding protein 8)
- DNM1L (dynamin 1L)
- UBE3C (ubiquitin protein ligase E3C)
- CCDC86 (coiled-coil domain containing 86)
- HERPUD1 (homocysteine inducible ER protein with ubiquitin like domain 1)
- LDHD (lactate dehydrogenase D)
- CD320 (CD320 molecule)
- RNF167 (ring finger protein 167)
- WASHC4 (WASH complex subunit 4)
- ADI1 (acireductone dioxygenase 1)
- ZMIZ1 (zinc finger MIZ-type containing 1)
- RBM34 (RNA binding motif protein 34)
- FGFR4 (fibroblast growth factor receptor 4)
- CDC20 (cell division cycle 20)
- DNAJB6 (DnaJ heat shock protein family (Hsp40) member B6)
